Set: Pralidoxime Chloride-48 mg/kg in Saline-Rat-Liver-3d
Species: Rattus norvegicus
Database: Enrichr library DrugMatrix
Set type: genes differentially expressed in rat or human cells and tissues after a compound
Resource: https://ntp.niehs.nih.gov/drugmatrix/

Up-regulated or higher (264):
Ephx1, Cd74, Mfsd2a, Cisd3, LOC100125365, Tmed10, Id2, Sult1e1, P4hb, Eif5, Btg2, Acadl, Ca3, Pyroxd2, Psmg1, Cltc, Retsat, Havcr1, Cyp1a2, Ndel1, Ankrd13c, Hp, Xpo7, Notch2, Ccdc47,
Comt, Acy1, Psme4, Echs1, Acly, Pnrc1, Cox5a, Tmed9, Tgm2, Tmem150a, Insig2, Ldhal1, Akr1a1, Csrp1, Cyp7a1, Sdhd, Kdelr2, Uqcrc2, Immt, Pmvk, RGD1565889, C13h1orf115, Zfp36l1, Pon2, Vdac2,
Ptcd3, Adipor2, Stac3, Cyp3a18, Ebp, Esd, Syvn1, Adi1, Ybx3, Atp5po, Tmem97, Otc, Fbp1, Rraga, Uso1, Fbxw5, Tmem167b, Gpbp1, Mapk6, Cyp2c11, Aldh6a1, RT1-Da, Serpina3c, Etnk1, Prdx1,
Nnt, Napa, Egfr, Pdia3, Serp1, Gbe1, Swi5, Ammecr1l, Mdh1, Fasn, Kctd6, Pcbp1, Tsku, Rnf19a, Sod1, Dst, Kat2b, Adh1c, Wbp1l, Pgam1, Alad, LOC120102456, Coa5, Yme1l1, Stt3b,
Plpp3, Ctss, Pigr, Cxcl9, Smad5, Azgp1, Ces1c, Cmtr1, Fh, Hrg, Srsf5, Tcp1, Tgoln2, Anpep, Acadm, C1qbp, Gjb1, Kank1, Ap2m1, Clpx, Ibsp, Acsl1, Cnn3, Tat, Stradb,
Pdia4, Atp5mc2, Dnase1l3, Tubb4b, G0s2, Uox, Slc34a2, Osbpl9, Abcc6, Cycs, Cdv3l1, Cyp2f4, Rpl10, Papss2, Depp1, Rbm8a, Litaf, Nedd4, Eif4g2, C17h6orf62-ps1, Dnajc3, Apoc1, Acp2, Pts, Rfk,
Hao2, Mocs1, Ccl6, Adamts1, Lman1, Tent2, Mgat4b, Cyp2e1, Dpp4, Ece1, Zfp36, Orm1, Plk2, Bzw1, Hbs1l, Septin9, Sult1a1, Cpb2, Upb1, Gars1, Ldha, Serping1, Gstm1, Enpep, Gck,
Rack1, Acox1, Csad, Sypl1, Ppp1r3c, Sumo3, Ube2j2, Tmed7, Lrpprc, Dhrs3, Gda, Pon1, Dusp3, Itih3, Abcb11, Acaa2, Haao, Maob, Atp6v1a, Cyp3a23-3a1, Tle5, G6pc1, Serpina3m, Cd14, Irak1,
Fbxo7, Me1, Tst, Cdc42, Cisd1, Scarb1, Rheb, Pnp, Cdh1, Psmd2, Slc25a3, Cyp4f6, Slco2b1, Pgrmc1, Tfrc, Smpd1, Spcs3, Ugt2b15, Fam120a, Cth, Tspan31, Dstn, Nr1h4, Slc10a1, Calm2,
Eci3, Serpind1, Ttc13, Nrep, Hmga2, Vdac3, Rnase4, Pah, Hnrnpm, C1qa, Bkgd, Slc38a2, Ssr3, Secisbp2l, Atp5mc3, Nsdhl, Pck1, Ftcd, Gucy1b2, Rfc1, Avpr1a, Rps8, Gc, Pttg1ip, Gpnmb,
Atp1b1, C4bpb, Cyp2a2, Nfe2l2, Sptbn1, Vtn, Copz1, Sft2d2, Slc25a25, Stat2, Dab2ip, Kynu, Lypla2, Atp6ap2

Down-regulated or lower (336):
Acadvl Acat1 Acsl4 Acsm2 Adora3 Agl Ahcy Akr1c14 Akr1d1 Alb Alcam Aldh3a2 Amacr Amfr Anapc11 Aox1 Apoa1 Apoa2 Apoa5 Apoe Arf5 Asgr2 Atp5f1a Atp5f1d Atp5mf
Atp6v0b Baat Babam2 Banf1 Bcas2 Bola1 Bri3 Bsg Btf3 C18h18orf32 C3 C4bpa C5h1orf174 C5h1orf210 C9 Capn15 Ccdc126 Ccs Cd302 Cdc50a Cdo1 Cela1 Cfi Chst10 Churc1
Ciao2a Clu Cmbl Cmc1 Cmpk1 Cnot8 Col18a1 Cope Cops9 Cox14 Cox7a2l Cox7b Cp Cpn1 Cstb Ctdsp1 Ctla2a Ctsl Cul3 Cxcl12 Cyp2c6 Cyp51 Dcxr Ddc Decr1
Dnajc15 Dohh Dpys Dram2 Dus1l Eef1b2 Eef2 Eif2s2 Emc3 Ephx2 Etfb F5 Fabp1 Fabp7 Fads2 Fam162a Fbxo9 Fcgrt Fcna Fetub Fgb Fkbp11 Fmo3 Foxa2 Fth1
Fuca1 Furin Gadd45gip1 Gamt Gch1 Gchfr Gdi2 Gemin6 Ghdc Glod5 Gls2 Glul Glyatl2 Gmppa Gnb1 Gnmt Grhpr Grpel1 Gsta2 Gsta3 Guk1 Hacl1 Hadh Hhex Hpn
Hsd17b2 Hsd17b6 HSD3B Hsd3b7 Hspa8 Hspe1 Iah1 Inhbe Inmt Isca2 Isoc2b Itih4 Ivd Kcna2 Kdelr1 Khk Klf9 Klkb1 Lamp1 Lamtor2 LOC120101643 LOC679725 Lrp1 Lrpap1 Lsr
Lurap1l Macrod1 Manf Map2k5 Mat1a Mbl1 Mgat3 Mgmt Mmp2 Mpc1 Mpnd Mrpl16 Mrpl30 Mrpl32 Mrpl41 Mrpl42 Mrpl43 Mrpl53 Mrpl9 Mrps11 Mrps12 Mrps14 Mrps23 Mrps24 Mrps25
Mrps35 Mrps5 Msmo1 Msrb1 Mst1 Mtarc1 Mtarc2 Myd88 Naxd Naxe Ndufa5 Ndufb11 Ndufb5 Ndufb8 Ndufs2 Ndufs7 Ninj1 Nit1 Nit2 Nlgn2 Nme2 Nme3 Nos2 Nptxr Nt5e
Nubp1 Nudt4 Nupr1 Osgin1 Pabir1 Pbld1 Pdia5 Pdk1 Pecr Pemt Perp Pfdn1 Pfdn5 Pgap6 Pgcka1 Pkdcc Plaat3 Plau Plg Pmpca Pold4 Polr2i Pop5 Popdc2 Ppp1ca
Prdx4 Prlr Proc Prodh2 Prph Psma4 Psma6 Psmb10 Psmb3 Psmb4 Psmb7 Psmd3 Psmd4 Psme1 Puf60 Pxmp2 Rab17 Rab5if Ran Rarres2 Rbbp7 Rbis Rcl1 RGD1563521 Rnaset2
Rnd2 Rnf130 Rnls Rpl18 Rpl23 Rpl32 Rpl35a Rpl39 Rpl6 Rps10 Rps11 Rps15 Rps17 Rps19 Rps20 Rps3a Rpsa Rrp7a Sar1b Sars1 Sc5d Sccpdh Scn4a Scp2 Sdf2l1
Sdf4 Sds Sec11a Selenof Selenop Selenow Sephs2 Serpina10 Serpina3n Slc66a2 Slc6a13 Smim14 Snrnp25 Snw1 Spp2 Srd5a1 Srsf11 Ssr2 St3gal6 Stard10 Stmp1 Sult2a1 Tacr1 Tbca Timm10
Timm13 Timm8a1 Tmem14c Tmem176a Tmem205 Tmem223 Tmem256 Tnfrsf9 Tram1 Trappc5 Trir Tsc22d1 Ttc1 Txn1 Txndc15 Tyrobp Ube2f Ubl4a Ubxn6 Ugdh UGT1A6 Uqcc2 Use1 Usf2 Uxt
Vkorc1 Vps29 Vps51 Washc3 Wbp2 Wfdc2 Yipf1 Ypel3 Yrdc Zfand6 Zfyve21
